Organism: Homo sapiens
Source: Harmonizome dataset LINCS L1000 CMAP Signatures of Differentially Expressed Genes for Small Molecules
Set type: small molecule perturbation
Association: gene-small molecule associations by differential expression of gene following small molecule perturbation
Measurement: gene expression by L1000 assay

Increased expression (83):
EGFL6, GYG2, IL1R1, TSPAN13, MMP1, BSG, SMYD3, EGR1, FGFR3, MXRA5, MAOA, CFH, ASPN, 1060P11.3, ITM2A, PTGDS, CTSV, LOC100272216, CHAC1, CFD, DLK1, ATF3, EGR2, GPNMB, ACKR1,
FBLN1, PLIN1, ALDOC, MXRA7, ITM2C, SLIT3, FMO2, COMP, GADD45B, ID4, CFI, FHL1, CDKN1C, A2M, GUSBP3, SERPINF1, RBP1, PROS1, TYROBP, BTG2, CTTN, HLA-DQA1, SFRP4, ADH1B, XIST,
TSPAN7, CKB, NHERF1, AQP1, ELN, PLVAP, ADIRF, GSTM3, QPRT, RABGAP1L, SERPING1, TNS1, THBS4, COL11A1, PIK3R1, PLLP, TMSB15A, GUK1, ACKR3, ERBB4, COL4A5, SCGB1A1, ENPP1, HCAR3, ALDH7A1,
ENPP2, RGS5, DEPP1, FOS, CD3D, VTCN1, IGFBP2, FRY

Decreased expression (79):
- MYO10 (myosin X)
- CDC20 (cell division cycle 20)
- USP22 (ubiquitin specific peptidase 22)
- DUSP6 (dual specificity phosphatase 6)
- SLC16A3 (solute carrier family 16 member 3)
- MELK (maternal embryonic leucine zipper kinase)
- PUM1 (pumilio RNA binding family member 1)
- VAPA (VAMP associated protein A)
- MCM3 (minichromosome maintenance complex component 3)
- CDC25B (cell division cycle 25B)
- BTG1 (BTG anti-proliferation factor 1)
- RNPS1 (RNA binding protein with serine rich domain 1)
- EIF4E (eukaryotic translation initiation factor 4E)
- MAP4K4 (mitogen-activated protein kinase kinase kinase kinase 4)
- CCNA2 (cyclin A2)
- CCNB2 (cyclin B2)
- MARCKS (myristoylated alanine rich protein kinase C substrate)
- SNRNP40 (small nuclear ribonucleoprotein U5 subunit 40)
- SET (SET nuclear proto-oncogene)
- YBX3 (Y-box binding protein 3)
- ATP1A1 (ATPase Na+/K+ transporting subunit alpha 1)
- BASP1 (brain abundant membrane attached signal protein 1)
- TUBB3 (tubulin beta 3 class III)
- UGCG (UDP-glucose ceramide glucosyltransferase)
- TRAM2 (translocation associated membrane protein 2)
- TIMM9 (translocase of inner mitochondrial membrane 9)
- VCAN (versican)
- ARF6 (ARF GTPase 6)
- PTP4A1 (protein tyrosine phosphatase 4A1)
- CST1 (cystatin SN)
- JADE2 (jade family PHD finger 2)
- DKK1 (dickkopf Wnt signaling pathway inhibitor 1)
- PPP3CA (protein phosphatase 3 catalytic subunit alpha)
- CDKN1A (cyclin dependent kinase inhibitor 1A)
- MKI67 (marker of proliferation Ki-67)
- ELOVL6 (ELOVL fatty acid elongase 6)
- CEP55 (centrosomal protein 55)
- TXLNA (taxilin alpha)
- HMGB2 (high mobility group box 2)
- H2AX (H2A.X variant histone)
- NET1 (neuroepithelial cell transforming 1)
- FOSL1 (FOS like 1, AP-1 transcription factor subunit)
- SLC43A3 (solute carrier family 43 member 3)
- PLK2 (polo like kinase 2)
- FZD7 (frizzled class receptor 7)
- ITGA6 (integrin subunit alpha 6)
- ADORA2B (adenosine A2b receptor)
- SOX9 (SRY-box transcription factor 9)
- NKX3-1 (NK3 homeobox 1)
- LASP1 (LIM and SH3 protein 1)
- TOP2A (DNA topoisomerase II alpha)
- CEACAM5 (CEA cell adhesion molecule 5)
- PHLDA1 (pleckstrin homology like domain family A member 1)
- PFKP (phosphofructokinase, platelet)
- STX3 (syntaxin 3)
- SUV39H1 (SUV39H1 histone lysine methyltransferase)
- KCNN4 (potassium calcium-activated channel subfamily N member 4)
- SFN (stratifin)
- CRK (CRK proto-oncogene, adaptor protein)
- TUBB4B (tubulin beta 4B class IVb)
- AHNAK (AHNAK nucleoprotein)
- PTX3 (pentraxin 3)
- PUF60 (poly(U) binding splicing factor 60)
- TNFRSF1A (TNF receptor superfamily member 1A)
- NOTCH2 (notch receptor 2)
- NUP62 (nucleoporin 62)
- KDM5D (lysine demethylase 5D)
- LMNB1 (lamin B1)
- TIPARP (TCDD inducible poly(ADP-ribose) polymerase)
- DNMBP (dynamin binding protein)
- CLTA (clathrin light chain A)
- TCN1 (transcobalamin 1)
- IVNS1ABP (influenza virus NS1A binding protein)
- UBE2S (ubiquitin conjugating enzyme E2 S)
- PCNA (proliferating cell nuclear antigen)
- PDE4B (phosphodiesterase 4B)
- SPRY2 (sprouty RTK signaling antagonist 2)
- ATP1B1 (ATPase Na+/K+ transporting subunit beta 1)
- TLR4 (toll like receptor 4)

Gene set: BRD-K43389698_BMS-387032_MDAMB231_24_h_3.33_um
